# LJP007 MCF7 24H-ALW-II-49-7-10

Organism: Homo sapiens
Source: Enrichr library LINCS L1000 Chem Pert
Set type: genes differentially expressed after treatment with a drug or compound
Resource: https://clue.io/

Up-regulated or higher (56):
- S100A10 (S100 calcium binding protein A10)
- FOSL1 (FOS like 1, AP-1 transcription factor subunit)
- MT1HL1 (metallothionein 1H like 1)
- MT1H (metallothionein 1H)
- UCHL1 (ubiquitin C-terminal hydrolase L1)
- KCNJ16 (potassium inwardly rectifying channel subfamily J member 16)
- DUSP4 (dual specificity phosphatase 4)
- SRPX (sushi repeat containing protein X-linked)
- S100P (S100 calcium binding protein P)
- PDGFC (platelet derived growth factor C)
- GPX3 (glutathione peroxidase 3)
- LTF (lactotransferrin)
- VEGFA (vascular endothelial growth factor A)
- SMNDC1 (survival motor neuron domain containing 1)
- KRT7 (keratin 7)
- CDC42EP3 (CDC42 effector protein 3)
- HMGA1 (high mobility group AT-hook 1)
- LPXN (leupaxin)
- CYP1B1 (cytochrome P450 family 1 subfamily B member 1)
- COTL1 (coactosin like F-actin binding protein 1)
- CAPN2 (calpain 2)
- RIN2 (Ras and Rab interactor 2)
- ATP1B1 (ATPase Na+/K+ transporting subunit beta 1)
- CCNG1 (cyclin G1)
- RARRES1 (retinoic acid receptor responder 1)
- LPL (lipoprotein lipase)
- NRP1 (neuropilin 1)
- SERPINE2 (serpin family E member 2)
- TM4SF1 (transmembrane 4 L six family member 1)
- AKAP12 (A-kinase anchoring protein 12)
- PHLDA1 (pleckstrin homology like domain family A member 1)
- HBEGF (heparin binding EGF like growth factor)
- PPARG (peroxisome proliferator activated receptor gamma)
- TGIF1 (TGFB induced factor homeobox 1)
- DUSP5 (dual specificity phosphatase 5)
- PIP (prolactin induced protein)
- MMP7 (matrix metallopeptidase 7)
- WWTR1 (WW domain containing transcription regulator 1)
- NPTX1 (neuronal pentraxin 1)
- FABP7 (fatty acid binding protein 7)
- ALDH1A3 (aldehyde dehydrogenase 1 family member A3)
- GCLM (glutamate-cysteine ligase modifier subunit)
- PRNP (prion protein (Kanno blood group))
- FHOD3 (formin homology 2 domain containing 3)
- PDE4D (phosphodiesterase 4D)
- SMAD3 (SMAD family member 3)
- AMIGO2 (adhesion molecule with Ig like domain 2)
- COMP (cartilage oligomeric matrix protein)
- MT1X (metallothionein 1X)
- MATN2 (matrilin 2)
- RAB4A (RAB4A, member RAS oncogene family)
- PTGIS (prostaglandin I2 synthase)
- SCCPDH (saccharopine dehydrogenase (putative))
- LAMC1 (laminin subunit gamma 1)
- MT2A (metallothionein 2A)
- DDIT4 (DNA damage inducible transcript 4)

Down-regulated or lower (39):
- ADCY1 (adenylate cyclase 1)
- GARS1 (glycyl-tRNA synthetase 1)
- SPINK1 (serine peptidase inhibitor Kazal type 1)
- MTUS1 (microtubule associated scaffold protein 1)
- IGLJ3 (immunoglobulin lambda joining 3)
- H3C10 (H3 clustered histone 10)
- GATA3 (GATA binding protein 3)
- IGLV2-23 (immunoglobulin lambda variable 2-23)
- GUSBP11 (GUSB pseudogene 11)
- TSPAN8 (tetraspanin 8)
- IGLL3P (immunoglobulin lambda like polypeptide 3, pseudogene)
- COL1A1 (collagen type I alpha 1 chain)
- RAB25 (RAB25, member RAS oncogene family)
- TMT1A (thiol methyltransferase 1A)
- CA2 (carbonic anhydrase 2)
- GNAS (GNAS complex locus)
- IGKV1-5 (immunoglobulin kappa variable 1-5)
- COL4A5 (collagen type IV alpha 5 chain)
- PVALB (parvalbumin)
- H1-2 (H1.2 linker histone, cluster member)
- BID (BH3 interacting domain death agonist)
- THY1 (Thy-1 cell surface antigen)
- IGFBP5 (insulin like growth factor binding protein 5)
- HEBP1 (heme binding protein 1)
- HSPB8 (heat shock protein family B (small) member 8)
- SELENOP (selenoprotein P)
- RNASE1 (ribonuclease A family member 1, pancreatic)
- NHERF1 (NHERF family PDZ scaffold protein 1)
- PI3 (peptidase inhibitor 3)
- PIN1 (peptidylprolyl cis/trans isomerase, NIMA-interacting 1)
- ABL1 (ABL proto-oncogene 1, non-receptor tyrosine kinase)
- TUBB2A (tubulin beta 2A class IIa)
- SLC35A3 (solute carrier family 35 member A3)
- MINDY1 (MINDY lysine 48 deubiquitinase 1)
- TSPAN13 (tetraspanin 13)
- IGL (immunoglobulin lambda locus)
- DNAJC12 (DnaJ heat shock protein family (Hsp40) member C12)
- OLFM1 (olfactomedin 1)
- IGKV4-1 (immunoglobulin kappa variable 4-1)
